Perturb_13010_KO_ALOX5_SRP367905
Homo sapiens, Harmonizome dataset PerturbAtlas Signatures of Differentially Expressed Genes for Gene Perturbations

KO perturbation targeting ALOX5 in monocytic cell line Mono Mac 6 (MM6) cell line (Study accession: SRP367905) (PerturbAtlas)

Set type: gene perturbation
Association: gene-gene perturbation associations by differential expression of gene A following perturbation of gene B
Measurement: gene expression by RNA-seq

Increased expression (100):
- NUDCD2 (NudC domain containing 2)
- TTN (titin)
- NME9 (NME/NM23 family member 9)
- ATG10 (autophagy related 10)
- SLIRP (SRA stem-loop interacting RNA binding protein)
- LYST (lysosomal trafficking regulator)
- DCBLD1 (discoidin, CUB and LCCL domain containing 1)
- COX20 (cytochrome c oxidase assembly factor COX20)
- LNX1 (ligand of numb-protein X 1)
- LCORL (ligand dependent nuclear receptor corepressor like)
- ASB14 (ankyrin repeat and SOCS box containing 14)
- TUBB6 (tubulin beta 6 class V)
- RABGAP1L (RAB GTPase activating protein 1 like)
- USP50 (ubiquitin specific peptidase 50)
- SLC39A9 (solute carrier family 39 member 9)
- OGN (osteoglycin)
- GPR22 (G protein-coupled receptor 22)
- MFAP1 (microfibril associated protein 1)
- ASPN (asporin)
- EML5 (EMAP like 5)
- HEATR1 (HEAT repeat containing 1)
- PRPF39 (pre-mRNA processing factor 39)
- GLS (glutaminase)
- MTMR2 (myotubularin related protein 2)
- GNPDA2 (glucosamine-6-phosphate deaminase 2)
- TATDN1 (TatD DNase domain containing 1)
- SH3D19 (SH3 domain containing 19)
- MCMDC2 (minichromosome maintenance domain containing 2)
- PYROXD1 (pyridine nucleotide-disulphide oxidoreductase domain 1)
- GYG1 (glycogenin 1)
- CERT1 (ceramide transporter 1)
- UTP23 (UTP23 small subunit processome component)
- CMTM7 (CKLF like MARVEL transmembrane domain containing 7)
- SERP1 (stress associated endoplasmic reticulum protein 1)
- KDELR3 (KDEL endoplasmic reticulum protein retention receptor 3)
- DNM2 (dynamin 2)
- PIGB (phosphatidylinositol glycan anchor biosynthesis class B)
- BBIP1 (BBSome interacting protein 1)
- PMPCB (peptidase, mitochondrial processing subunit beta)
- DNAAF19 (dynein axonemal assembly factor 19)
- WDR38 (WD repeat domain 38)
- ABRAXAS1 (abraxas 1, BRCA1 A complex subunit)
- CFAP126 (cilia and flagella associated protein 126)
- CPM (carboxypeptidase M)
- B2M (beta-2-microglobulin)
- GLRX5 (glutaredoxin 5)
- MTFR1 (mitochondrial fission regulator 1)
- KCP (kielin cysteine rich BMP regulator)
- SNAPC3 (small nuclear RNA activating complex polypeptide 3)
- RPS29 (ribosomal protein S29)
- DONSON (DNA replication fork stabilization factor DONSON)
- CCDC73 (coiled-coil domain containing 73)
- DIS3 (DIS3 exosome endoribonuclease and 3'-5' exoribonuclease)
- SIAH1 (siah E3 ubiquitin protein ligase 1)
- FBXL3 (F-box and leucine rich repeat protein 3)
- GFM2 (GTP dependent ribosome recycling factor mitochondrial GFM2)
- LYZ (lysozyme)
- OMD (osteomodulin)
- KPNA1 (karyopherin subunit alpha 1)
- RUFY2 (RUN and FYVE domain containing 2)
- CRYBG3 (crystallin beta-gamma domain containing 3)
- INTS8 (integrator complex subunit 8)
- SPAG1 (sperm associated antigen 1)
- BOLA1 (bolA family member 1)
- HACD4 (3-hydroxyacyl-CoA dehydratase 4)
- KANSL1L (KAT8 regulatory NSL complex subunit 1 like)
- CD302 (CD302 molecule)
- LRRC39 (leucine rich repeat containing 39)
- FAM227B (family with sequence similarity 227 member B)
- USP34 (ubiquitin specific peptidase 34)
- MEIOC (meiosis specific with coiled-coil domain)
- NUP88 (nucleoporin 88)
- NKIRAS1 (NFKB inhibitor interacting Ras like 1)
- PPP2R5A (protein phosphatase 2 regulatory subunit B'alpha)
- GLIPR1 (GLI pathogenesis related 1)
- MTIF3 (mitochondrial translational initiation factor 3)
- CNTD1 (cyclin N-terminal domain containing 1)
- METTL5 (methyltransferase 5, N6-adenosine)
- KCNAB1 (potassium voltage-gated channel subfamily A regulatory beta subunit 1)
- TBCE (tubulin folding cofactor E)
- CTBP2 (C-terminal binding protein 2)
- VRK2 (VRK serine/threonine kinase 2)
- ANKS1B (ankyrin repeat and sterile alpha motif domain containing 1B)
- RAD17 (RAD17 checkpoint clamp loader component)
- LINGO3 (leucine rich repeat and Ig domain containing 3)
- COG5 (component of oligomeric golgi complex 5)
- POLR2B (RNA polymerase II subunit B)
- HLA-B (major histocompatibility complex, class I, B)
- TPT1 (tumor protein, translationally-controlled 1)
- MRRF (mitochondrial ribosome recycling factor)
- RPL31 (ribosomal protein L31)
- UBN1 (ubinuclein 1)
- CLEC1B (C-type lectin domain family 1 member B)
- CLVS1 (clavesin 1)
- NIPSNAP3B (nipsnap homolog 3B)
- FTL (ferritin light chain)
- CCDC88A (coiled-coil and HOOK domain protein 88A)
- WDPCP (WD repeat containing planar cell polarity effector)
- ABI3BP (ABI family member 3 binding protein)
- INSYN2B (inhibitory synaptic factor family member 2B)

Decreased expression (100):
- NUMA1 (nuclear mitotic apparatus protein 1)
- PSMC5 (proteasome 26S subunit, ATPase 5)
- VEPH1 (ventricular zone expressed PH domain containing 1)
- TRIM17 (tripartite motif containing 17)
- KHNYN (KH and NYN domain containing)
- PGAM2 (phosphoglycerate mutase 2)
- PRICKLE3 (prickle planar cell polarity protein 3)
- PLIN4 (perilipin 4)
- CLU (clusterin)
- DDR2 (discoidin domain receptor tyrosine kinase 2)
- CATSPERH (catsper channel auxiliary subunit eta)
- MEA1 (male-enhanced antigen 1)
- GADD45GIP1 (GADD45G interacting protein 1)
- GMPPB (GDP-mannose pyrophosphorylase B)
- MYL6 (myosin light chain 6)
- GRIN2C (glutamate ionotropic receptor NMDA type subunit 2C)
- GPANK1 (G-patch domain and ankyrin repeats 1)
- TRIM46 (tripartite motif containing 46)
- DBF4 (DBF4-CDC7 kinase regulatory subunit)
- GOLGA6L7 (golgin A6 family like 7)
- C1orf54 (chromosome 1 open reading frame 54)
- CISD3 (CDGSH iron sulfur domain 3)
- FBXO24 (F-box protein 24)
- LAMTOR4 (late endosomal/lysosomal adaptor, MAPK and MTOR activator 4)
- LAMA5 (laminin subunit alpha 5)
- C15orf62 (chromosome 15 open reading frame 62)
- GPR37L1 (G protein-coupled receptor 37 like 1)
- PRPF40B (pre-mRNA processing factor 40B)
- ABCC11 (ATP binding cassette subfamily C member 11)
- BCAN (brevican)
- ORC4 (origin recognition complex subunit 4)
- NOP16 (NOP16 nucleolar protein)
- LENG9 (leukocyte receptor cluster member 9)
- PTOV1 (PTOV1 extended AT-hook containing adaptor protein)
- ZCWPW2 (zinc finger CW-type and PWWP domain containing 2)
- SPDYE3 (speedy/RINGO cell cycle regulator family member E3)
- CAPN12 (calpain 12)
- C3orf80 (chromosome 3 open reading frame 80)
- SLC9A6 (solute carrier family 9 member A6)
- SLC9A3 (solute carrier family 9 member A3)
- MARS1 (methionyl-tRNA synthetase 1)
- GPX3 (glutathione peroxidase 3)
- SAR1B (secretion associated Ras related GTPase 1B)
- NUTM2G (NUT family member 2G)
- LRRC4 (leucine rich repeat containing 4)
- EPHA1 (EPH receptor A1)
- HDLBP (high density lipoprotein binding protein)
- TMEM186 (transmembrane protein 186)
- STAB1 (stabilin 1)
- NEIL1 (nei like DNA glycosylase 1)
- SUPT4H1 (SPT4 homolog, DSIF elongation factor subunit)
- CFAP410 (cilia and flagella associated protein 410)
- PSD (pleckstrin and Sec7 domain containing)
- DNAH17 (dynein axonemal heavy chain 17)
- EFCAB5 (EF-hand calcium binding domain 5)
- POM121 (POM121 transmembrane nucleoporin)
- CXCR5 (C-X-C motif chemokine receptor 5)
- TAGLN (transgelin)
- TMED1 (transmembrane p24 trafficking protein 1)
- NUTM2B (NUT family member 2B)
- HNRNPAB (heterogeneous nuclear ribonucleoprotein A/B)
- PAQR4 (progestin and adipoQ receptor family member 4)
- ABCD1 (ATP binding cassette subfamily D member 1)
- INCA1 (inhibitor of CDK, cyclin A1 interacting protein 1)
- AP4M1 (adaptor related protein complex 4 subunit mu 1)
- XRCC3 (X-ray repair cross complementing 3)
- IL18BP (interleukin 18 binding protein)
- ADCY3 (adenylate cyclase 3)
- MRNIP (MRN complex interacting protein)
- TMEM184A (transmembrane protein 184A)
- HSD17B1 (hydroxysteroid 17-beta dehydrogenase 1)
- ROM1 (retinal outer segment membrane protein 1)
- ANKDD1A (ankyrin repeat and death domain containing 1A)
- CDC42SE1 (CDC42 small effector 1)
- NCR3 (natural cytotoxicity triggering receptor 3)
- PABIR3 (PABIR family member 3)
- UBXN6 (UBX domain protein 6)
- SREBF1 (sterol regulatory element binding transcription factor 1)
- PMEL (premelanosome protein)
- IFT74 (intraflagellar transport 74)
- XYLT2 (xylosyltransferase 2)
- MAPKAPK3 (MAPK activated protein kinase 3)
- NDUFA3 (NADH:ubiquinone oxidoreductase subunit A3)
- ENDOG (endonuclease G)
- SPDYE1 (speedy/RINGO cell cycle regulator family member E1)
- NIT1 (nitrilase 1)
- TMEM223 (transmembrane protein 223)
- C17orf107 (chromosome 17 open reading frame 107)
- SLC39A5 (solute carrier family 39 member 5)
- NUDT17 (nudix hydrolase 17)
- ATRAID (all-trans retinoic acid induced differentiation factor)
- CUL7 (cullin 7)
- TMEM120B (transmembrane protein 120B)
- CCDC183 (coiled-coil domain containing 183)
- CSNK1D (casein kinase 1 delta)
- TPPP (tubulin polymerization promoting protein)
- PFKM (phosphofructokinase, muscle)
- ATP6V1G2 (ATPase H+ transporting V1 subunit G2)
- PLEKHJ1 (pleckstrin homology domain containing J1)
- PIP4P1 (phosphatidylinositol-4,5-bisphosphate 4-phosphatase 1)
